Organism: Homo sapiens
Source: Harmonizome dataset Carcinogenome Chemical Perturbation Carcinogenicity Signatures
Set type: small molecule perturbation
Association: gene-small molecule perturbation associations by differential expression of gene following small molecule perturbation
Measurement: gene expression by L1000 assay

Increased expression (869):
MYLK, TPM1, ILK, FHL2, RSU1, HBA1, WIF1, MYL9, CNN1, CAB39, HSPA1A, SLC25A4, ACTG2, PTK2B, TUFT1, ZYX, LIMS2, MACF1, DNAJB2, TGFB1I1, RASL12, EDN1, DKK3, SPANXA1, POPDC2,
MYH11, EHD1, KLHL21, CCDC92, LMOD1, FILIP1L, ACTA2, GDI1, SPANXB1, PIP5K1C, TLR4, EHD3, KCNMB1, CALCOCO1, ARL14, ITGA5, BCL2L2, SYNM, CYB5R2, CEMIP2, GBP1, DAPP1, LRP10, AOPEP, MARCHF2,
ATXN1, KRT33A, ATF3, DUSP14, TRIB1, SRF, VCL, STX12, PIK3R5, GADD45A, PXDC1, IFFO1, GFOD1, DPP6, ENAH, NAGK, IRF6, NAXD, ALDOC, COL4A1, LSR, CTNNBIP1, NDRG4, WASHC5, COX7A1,
TCEAL2, ARHGEF28, MTCH1, TMEM35A, GABARAPL1, MAPKAPK2, ALDH2, SH2D4A, CAMTA1, FARP1, OCLN, PDLIM7, PF4, SLC20A2, H2BC12, NMNAT2, AMOTL2, PINK1, SLC39A2, DUSP8, WLS, MYCT1, LGMN, KRT34, MYH9,
MAP2K1, HSD17B3, CNTN1, IRF7, ITGA8, PCP4, MAF, PPP2R5B, ABCA1, DYNLT3, DSTN, INHBA, DMPK, HECTD4, OPTN, FAT1, KRT31, IL1A, TEX10, CSRP1, B3GAT1, ANKRD1, SLC2A10, PDCD1LG2, SMTN,
AOC3, NPTN, TCP11, KRT75, HMG20B, GNGT2, SDC4, TBX21, ABL2, ELMO1, IL24, PEA15, GOLGB1, DAPK3, VAV1, BLNK, ADAM8, CYB5R1, PTPRK, CARS1, ITGA1, PDE6D, NECTIN2, WDTC1, MAP3K7CL,
DNM3, PSORS1C1, PYGB, TLN1, AGO4, BLCAP, MYL6, TPM2, SYNPO, PLN, YPEL5, CRELD1, TACR2, CAMTA2, IL36G, PDE1C, PIEZO1, SCHIP1, TNFAIP1, PIWIL2, CRYGB, VNN1, PRDM4, MICAL2, SPI1,
USP47, STX11, TMEM127, PLEKHM2, INPPL1, COL5A2, NECAP2, YIPF3, PCDHGA9, OR10H1, UGT2B4, PRH1-TAS2R14, LRRC32, LIMD2, LUZP1, NTAN1, LRRN2, EPHB1, EFS, STK38L, NACC2, ISG20, ADGRG1, GBP2, HERC2,
JUN, ETS1, SMPX, HBB, CFHR3, KIFC3, LEFTY1, INSIG2, SPINK1, PRAMEF10, KLHL25, HS3ST2, FTSJ3, HSPB8, ANKRD34C, DYNC1I1, SHC2, IL10, NKIRAS2, CDC34, DNAH17, DES, VCPIP1, KRT19, TLR8,
H2AC6, PDZD7, NXF3, PPP2R2D, CEND1, SLC18A1, SPINT1, DAAM1, ITSN2, RASSF2, KLRD1, TCIRG1, APOL1, ALAS2, DLGAP4, BTN2A2, STK10, DRC4, SPSB1, SNAP91, IGFBP3, KIR2DS2, INSL6, ATP6V0D1, TNFRSF17,
PLA2G4C, OR2H1, IQSEC3, SLC4A3, CSRNP2, CACNB3, PLGLB2, PRSS22, NBEAL2, RIN2, IFNA21, NCF2, EPHB3, DDAH1, GNG3, AICDA, FGF5, ARHGAP29, BTN2A1, KIF26B, RHBDF1, IRGQ, MYOM1, ANO2, CDIP1,
MAGEA11, JMJD6, DDX42, SOX5, SULF1, CYP2C9, TCF7L1, SLC7A7, SRP14, RIMS3, S100G, AHNAK, GABRA6, MAT1A, BANP, MTMR10, BAAT, FUT5, HSPB3, PFKFB3, SCN4A, LY6G6F-LY6G6D, PAGE4, SLC24A4, CSPG4,
PARVA, ITM2C, TSGA10, CYP2E1, TNFSF11, UCP1, TUT7, TMPRSS3, OMG, SYN2, CLCN7, ATP4A, C8B, ST8SIA5, SMAD3, P2RX4, SPEG, PTPN21, HTR1D, SMIM29, N4BP3, CFAP46, KIAA0513, TRIM5, PALLD,
MSI1, CCNP, OR10J1, RUSC2, RAB15, ZPBP, ENTPD1, H2BC21, SPTBN5, TULP2, LSP1, SIGLEC9, CPQ, PRKRIP1, ELMO2, N4BP1, FHIP2B, TMEM40, KCNJ10, THEMIS2, ACTN4, LHFPL2, VASP, LCN2, TMOD2,
ALAS1, VSNL1, MYD88, ADCYAP1, BPGM, CDADC1, SHANK2, ACTN3, TTPA, BMP2, CYP3A7-CYP3A51P, MAPKBP1, TMOD1, SEPTIN4, GATA6, OXCT2, PAOX, ZC4H2, PRKCE, ARHGEF10L, IL23A, PRSS3, APCS, GSDMB, DNMT3A,
DAAM2, PANX1, GRN, WIPI1, GALR1, FFAR2, CACFD1, PILRA, MMP25, ZNF232, TNFRSF21, SQSTM1, ELL3, GUCY2C, IL25, AOC2, SARAF, HYI, PDGFB, EMILIN2, HEPH, PPP1R12B, PKP1, PRDM12, TPST2,
TSC1, HLA-C, AKAP4, CD63, UBQLN3, EIF4G3, KRTAP5-3, INPP5A, AMIGO2, MUS81, KCND2, OR10H3, AP1G1, QPCT, GNAT2, WFDC1, DENND2A, AKAP3, STBD1, DNAJB6, UNC93A, PRKCZ, ALOXE3, CACNG2, C4BPB,
CYP3A43, UBA7, RTL8C, CTSA, GRTP1, CTXND1, MYH4, PRSS50, USP53, NOL3, VAMP1, SLITRK2, DRP2, TMBIM1, GJA1, SBSPON, ACTL7B, DCTN1, SLC24A3, SP100, IKZF3, CRIM1, VPS37C, FAM131B, TNFRSF25,
HLA-G, CTIF, IFI27, UPK2, SLC6A1, MYL3, SPTB, SLCO1B3, RIC8A, SCG5, CHRM2, ADAM2, HLA-B, VPS37B, COLQ, CBLN1, ST3GAL5, HAO1, KIR3DL1, GALR2, SHH, NAA11, SERPINB2, GAST, ACSBG2,
CACNA2D2, TAC3, SCN8A, ZNF821, PPP1R13L, MFGE8, CAVIN1, TNN, ATP6V1G2, COL19A1, DEFB126, SLC19A3, GRIK4, RNF11, ARSL, CD9, KRT3, HR, OR1F1, OTUD7B, PF4V1, RMC1, CDC42EP1, SOX30, POF1B,
CRYBA4, RUBCN, SYT13, SYNPO2, PDE1B, ACTC1, MN1, TBC1D3G, GFOD2, ITGB7, CLEC4E, MAP3K8, SLC6A16, CDPF1, PLA2G15, AGRP, IGSF3, MRLN, TNFRSF8, MAPK8IP3, DCUN1D2, SFXN3, CBL, SOX10, PTP4A3,
IFNA7, LOC102725023, ABCD1, NREP, OR7A17, CDC50B, AMPD1, RNF19B, TRIM58, NID1, ATP10B, PAWR, ERV3-1-ZNF117, NUAK1, BSPRY, GPR132, ATOSB, IL12B, METTL22, CLTC, COPS7B, MEF2B, TGFB2, ARHGEF40, NDEL1,
PELI1, ULBP1, ERCC6, SHC3, ADAM29, ADAM20, ACAA1, PRDM1, SLC2A6, PLEKHM1, IFIH1, SPINT2, RTN3, ZFPM2, CUEDC1, IFNA1, C4BPA, SGCA, SLC38A4, MYL7, XCR1, TPD52-MRPS28, LOC100996750, SAMD9, TRPC6,
UBE2L6, KCMF1, GK2, OR12D3, FKRP, PLAUR, CTSE, ADAMTS12, SLC8A2, GJA3, PCDHB8, KIAA1549L, SYNE1, SNTG1, SLC30A3, BICRA, TNIP1, LUC7L, RDH5, WFS1, MYO9B, REEP2, NRG1, PDXDC1, LGALS4,
SMR3B, HOXB1, KRTAP2-3, PLEKHO2, DNASE1L1, TAGLN3, GREM1, ODAD2, CCS, CBLIF, ZFP36, NABP1, LILRA6, HSFX2, ESM1, PCDHGA5, CREB5, SHFL, SHARPIN, PYHIN1, KLRF1, GRIA4, PPP1R7, KCNA10, TM6SF1,
LCOR, CNKSR3, PSKH1, VPS33A, MYO9A, SLC22A3, FLNC, TSPAN15, GRM4, TAGLN, ENO3, AP5Z1, AFF2, ADAP1, FLNA, CRHBP, OR2S2, KDM6B, STON1-GTF2A1L, DIAPH3, ZBTB22, SERPINB10, TMEM94, BAMBI, PRM2,
EMP1, PTGS2, CNTNAP1, OVOL1, ART3, PSG11, TEC, AMN, MX1, GJA8, ACRV1, ATOH1, PDZRN4, NEFM, MASP1, RAB8B, CD8B, PTPRD, NPY4R2, LGALS13, RNF115, OPLAH, TNS1, TGM5, PMFBP1,
KLRG1, JCAD, FDXR, RFX3, PDE6A, DIPK2B, CCL15, S1PR2, LASP1, OSBPL11, ARID5A, GSC2, GNAT1, HIVEP3, WNT7A, NRXN3, ITGAV, DMWD, GAS6, KRT18, SMR3A, IL9R, NR5A1, BMP10, NEBL,
IST1, MMP11, LRRTM2, SDK2, ATG4B, RYR2, F9, NXPH3, KCND3, KCTD5, YEATS2, ATP1A2, CYP11B1, KRT12, TRANK1, ATP9A, NFATC4, LECT2, SPICE1, JPH2, CARD14, HOXB8, AJAP1, NCR2, KIR3DL2,
FBXW10B, OR2C1, AFAP1, BAK1, KIAA1614, COPB2, TAS2R13, DNAJA4, H2AP, CCL27, OSGIN2, SPAG16, TRIM45, GRAP2, GSPT2, IL12A, CLDN17, CLCN6, MFSD1, ZNF506, CST1, NKAIN1, RASGRP3, CADM1, SULT2A1,
DMTN, ARHGEF18, ONECUT1, CD59, FBXO41, PRDM9, PTPRB, MARK4, RGS4, AMH, DNAI4, GP9, PITPNM3, H2BC11, GPR45, BSCL2, KCNE1, ATXN2, KIR2DS4, EFHD1, OR2B2, CADM3, ASCL2, EN1, MLPH,
PARP6, DAGLA, MYBL1, SCPEP1, HPX, ZNF212, RFTN1, CRYBG2, SEMG1, KRT85, ADGRF1, CABP5, GML, FBXL12, TNFRSF11A, PSMC5, SH3TC2, IL3RA, IFNW1, IFNA5, NEUROG3, GRIN2A, CD8A, RND2, IFNA2,
WIPI2, LYZL6, ANO1, SCRT1, RGS3, UBE2Q1, CCL4, CRYBB1, GALNT8, ADCY10, KCNC1, SLC35E2B, KIF13B, SLC22A17, CCN2, ULBP2, PIK3C2G, KIF3C, MEGF6, CLCN4, EPS8L2, FMO3, TSPYL5, ADH1A, PLSCR2,
ALDH8A1, TRIM3, SH3BP4, GPR15, CYP26A1, KRT33B, STYK1, IFT54, KIF25, ADAM18, BEAN1, ZFYVE26, HBG1, B3GALT5, ARHGEF7, IL12RB1, RIPK4, DUSP4, NPAP1, CTAGE1, DEF8, KCTD13, PDGFA, CYFIP1, MPIG6B,
MYO16, S1PR5, TNS3, ATP13A2, ZNF665, LOC124906741, SOX9, ITIH1, MICAL3, CALCR, PCDHB13, TRAK1, RIT2, RGS5, HTR2C, RTF2, COL9A2, ABCA6, SCRG1

Decreased expression (724):
PCNA, KIF14, DDIT4, MYC, CCNB2, CDC20, KIF20A, CDK1, CCNA2, ASPM, MAD2L1, DCK, TTK, KIF11, TIMM9, DLGAP5, DTL, ELOVL6, TOP2A, PSMG1, MELK, MCM6, CDKN3, MRPS2, HMMR,
DEPDC1, COG7, WDR12, HJURP, RRM2, TPX2, LSM2, PLK1, FBXO5, POLE2, RACGAP1, CKAP2, BIRC5, VRK1, CENPA, LBR, NEK2, HSPD1, IMPDH2, NUSAP1, MSMO1, C1QBP, SRMS, RGS2, CCNB1,
MCM5, DDTL, KIF23, HMGB2, EXO1, CRTAP, PBK, SPC25, KIF4A, TACC3, PIMREG, SPPL2A, CLPP, EZH2, SNRPE, PDSS1, DBF4, MTHFD1, NCAPG2, RFC3, FEN1, KIF18A, UBR7, FIS1, ATAD2,
UBXN8, ERH, MIS18A, CDCA8, TMEM38B, TDP1, CEP55, UBE2C, TRIP13, SNRPD3, FANCI, DONSON, PTTG1, NPM3, PRC1, MCM3, MCM9, BRIX1, S100A9, PTGES3, MANEA, RPA3, CYCS, FXN, HPRT1,
EIF4A1, ERCC6L, CDCA3, SMC4, KIF15, SNRPG, BANF1, RBMX, RUVBL1, CDC45, CAMLG, CENPN, POLA2, CDC25C, ASF1B, CDK4, NME2, MKI67, SLC35F2, SNRPD2, LIPT1, CENPM, TRIM28, RPL35, LDHB,
STMN1, NUP37, TXNDC9, VDAC1, LYSET, NDC1, NCAPH, NOLC1, FASTKD3, PTGES, TOMM22, OIP5, CKS2, UCHL5, FBL, PAICS, ABCE1, NUCKS1, NDUFAF4, POLR3K, RNF167, MCM10, COASY, FAM216A, EEF1E1,
TAF9B, MED28, POLA1, GINS2, PFAS, HMGB1, NEIL3, NHP2, LRPPRC, ANP32E, TUBA1B, SHCBP1, APEX1, CDC25B, GINS1, HNRNPF, PCLAF, MAK16, CSE1L, RMI1, ZWINT, MRPL58, CCT4, SLC25A46, MIS12,
SIGMAR1, RPS5, SNU13, AHCY, TUBA1C, DHFR, GTSE1, SEH1L, NCAPG, LSM4, YEATS4, NUP43, ECT2, PPIH, SNRPA, MPHOSPH9, GTPBP6, ZBTB24, NDC80, METTL8, MRPL12, MCM4, TIPIN, CNIH1, TMPO,
METTL18, DDX39A, CCDC59, MRPL3, SLC25A6, NUP85, CEBPZ, NOP14, LYRM4, RPL18, NPM1, COX15, NOC3L, ECI2, DET1, UXT, PGM1, TIMM23, RPP30, APOO, NSMAF, EIF3I, TOMM6, CNNM3, ALG3,
SIVA1, PPRC1, TMEM168, IPO4, GEMIN2, RPS6, PRMT3, GNL3, PSMG2, SLC6A15, TIMM13, FOXM1, PRPS2, LSM7, CHEK2, DSN1, OXA1L, KANSL1, BLMH, EIF4B, AURKA, ID1, HAUS4, DMAC2L, ZNF551,
GTF2A2, ELP5, MCM7, RPP40, TRMT112, S100A8, RPL29, DARS2, GPSM2, PA2G4, EXOSC8, CDC7, CYTL1, NXT1, DCTPP1, PSRC1, HIRIP3, GTPBP8, SRSF3, ENTR1, PCCB, PAM16, SPDL1, RXYLT1, SLC25A5,
SLC1A5, PAGR1, ADSL, RUVBL2, SMYD5, ACOD1, HEATR1, RDX, MRPS33, NUP54, CENPI, SPAG5, EMC8, USP1, POLR2D, TMX1, SNRPB, MDC1, LSM6, EIF3E, HAT1, DPH5, CBX3, SUV39H1, XPO1,
ESD, CENPF, PRPF4, ASF1A, PMPCA, CTNNAL1, TMEM267, TROAP, RPL27A, OXLD1, G3BP1, RRM1, MRPL42, POLE3, DNAJC9, WDR43, FOXJ3, SNUPN, ALG6, HDAC2, ALDH18A1, NME1, DEK, CTDNEP1, MRPS18B,
SMCHD1, RPL13A, PAK1IP1, BATF3, KIF18B, GEMIN6, UBA52, ENOPH1, EAPP, HMGXB4, EIF4A3, LSM3, TMEM33, CKS1B, SDF2L1, PAXIP1, MDFIC, SDHAF3, UBIAD1, BRCA1, ZMYM1, AP1AR, GATC, EGR1, MRTO4,
RPL36, BORA, IPO7, PYGL, SLC25A10, GCSH, ITGB3BP, PAQR3, IFRD2, EMID1, USP13, MRPL35, PTBP1, EIF4EBP1, AAAS, ATP5MC1, WDR18, CASP8AP2, RPS15A, SLIRP, TP53RK, KIAA0586, PNRC1, RPS2, GCFC2,
PTPN13, TM9SF3, HDDC2, PNO1, TMEM243, SMC1A, INTS13, WDHD1, CS, STEAP3, RPL26L1, CEP76, HELLS, MYZAP, SLIT2, DOLPP1, TFB2M, OSMR, CDC6, IPO5, SGPP1, HAX1, TRAPPC2L, TWNK, LYRM2,
NUP205, NUP133, PROSER1, CUTC, PUS7, RNASEH2A, COA4, LAS1L, G6PC3, ALDH9A1, UQCRC2, CD320, NABP2, EXOC5, NDUFB1, AGPAT5, DNPH1, EMC6, SERPINE2, PRMT1, POT1, PSMA3, FLRT2, YARS2, RAB33B,
PHB2, ANAPC1, ARL10, HINT1, MRPS27, UQCR10, CDT1, PRPF39, STIL, ASDURF, MTPAP, TUBG1, LOC124905557, TUBA1A, ANAPC10, GABPA, RFWD3, CKLF-CMTM1, ANP32B, RBBP4, CENPU, MRPS35, COQ2, CHEK1, SERPINB3,
DPM3, RTRAF, XRCC5, RPS9, XPOT, TRMT5, TRMT11, OSGEPL1, RPL14, UROS, GCLC, LETM1, EPRS1, PRKDC, PTCD3, RPS11, TXNL1, ATP5MJ, TSR1, TOE1, TSPAN4, EIF3CL, EXD2, PCIF1, BRD3,
MRPL39, CHCHD2, ZNF322, SF3B5, YTHDF1, STOM, APEH, TSPAN3, EXOSC9, PYDC1, MRPL34, KCTD3, ZWILCH, NELL1, EEF1B2, COX16, STAG2, PUS7L, SLC27A5, COMMD8, PABPC1, MYG1, BOLA2B, UBE2S, HEBP1,
WDR74, TMED10, NDUFA13, FKBP10, CDC23, RPS12, RABL3, KIF20B, UCK2, STOML2, MZT2B, TRMT2B, IARS2, OXCT1, ATP5PO, THG1L, TOMM70, PLK4, NONO, MAT2B, METTL9, AIMP2, RPS10, CDCA4, TGFBR2,
RPS29, URB2, SSR1, DBR1, UGGT1, DCLRE1B, RRS1, SUZ12, BOLA1, HMGN2, RBM14-RBM4, PALB2, HSPE1, GCLM, UGCG, SLC25A2, DHPS, ARL6IP1, CISD1, METTL1, GART, VANGL1, ALG9, CSK, RPS8,
ABHD10, SMARCD2, HSPA8, TUBGCP5, HAUS7, MAGT1, SLC2A4RG, DZIP1, PUF60, SKA1, VTA1, MRPL17, BARD1, ATP5F1D, RPL27, AZIN2, ZNF134, DENND10, SRP72, NLE1, DSCC1, SMAD5, SERBP1, RPL6, TMEM131L,
LOX, COPS4, IMP4, FIRRM, RPS16, WARS2, HSF2, HEATR3, ARL5A, SRSF7, CYB561D2, MRPS14, RPS3A, MLST8, NUP155, ABT1, LMNB1, SRPK1, BCLAF1, CCNG1, LPGAT1, VKORC1, ATP5MC3, GIN1, RPL9,
CTSC, ORC6, ACYP1, APRT, ADORA2B, BOP1, AK4, PIR, RLIG1, CLN6, NUP93, RAD51C, PEX3, TXNDC5, THYN1, RNF4, COMMD1, AGMAT, RIOK2, MNS1, RPL10A, ERI2, ID3, PARPBP, MCMBP,
MIURF, CDC27, MTMR2, UTP11, RPS27A, SAR1B, RPS4X, NAT10, SCAND1, POLR2G, DUT, VBP1, BNIP1, CLNS1A, NUDT21, RPL4, PRMT5, SUPT16H, RBMX2, FANCG, SCML1, NSA2, NFIL3, XRCC6, TMEM185B,
RPS27, NNT, POLR2F, NSMCE4A, CPVL, ANAPC15, SEC11A, NUDT15, COX7C, EEF2, GADD45GIP1, TUBGCP4, NQO2, SET, RNF138, NOP16, IGBP1, WAPL, PES1, GTF3C3, TNFSF10, BAG5, THAP1, TRAPPC4, ATP5PB,
NDUFS3, GAR1, BUB3, AIFM1, EIF2S1, RPL39, GPHN, POLD1, NOL8, WDR3, RPLP0, MED7, PPP1R8, FJX1, ARMC6, BUB1, CRYL1, BCCIP, HACD3, HNRNPK, FAAP100, CSTF3, ERLIN1, SSR2, FKBP5,
PRDX4, MPZL1, ESF1, GID8, ABCC4, ACY1, MEPCE, SLC16A3, CRLF3, STX17, UNG, APPL1, GALNT2, RPS21, IARS1, POTEF, MED21, TMED7, ACTL6A, NCK1, TMEM135, PEBP1, NUP160, UQCRQ

Set: CRCGN015_MCF10A_48H:P19
spironolactone 101.17 um perturbation at 48 h in MCF10A (Carcinogenome)
